Organism: Mus musculus
Source: Enrichr library RNAseq Automatic GEO Signatures Mouse
Set type: genes differentially expressed between conditions of a GEO RNA-seq study

Up-regulated or higher (250):
Rapgef3, Txndc5, Adap1, Ska1, Cbfb, Lig4, Mtpn, Nck2, Sc5d, Nfyb, Gvin4, Ska2, Tmem64, H1f10, Mis18bp1, Lmbrd1, Csnk1g3, Dbf4, Ttk, Ighd, Helb, Lasp1, Hspa13, 3425401B19Rik, Nsd2,
Lbr, Cd55, Strn, Ssr3, Lck, Sell, Ighe, Ahnak, Pimreg, Wdr76, Spred2, Cbx3, Rnf125, Xylt1, Rap1b, Fanci, Hvcn1, Ighg2c, Plek, Igkv12-46, Igkv6-14, Psip1, Suz12, Mybl1, Zfp318,
Knl1, Fxyd5, Mapk11, Il21r, Igkv6-23, Smc4, Wdhd1, Gm8369, Hdac9, Dek, Fam107b, Sgo2a, Cpm, P2ry10, Txndc11, St6gal1, Slpi, Ankrd55, Dnmt1, Septin11, Septin7, Stag1, Kcnb1, Myadm, Med14,
Rpn1, Ighg3, Mki67, Cytip, Kif23, Ube2h, Hexb, Trib2, Prg2, Tmem263, Cd72, Arhgef18, Atp1b1, Psma1, Brwd1, Hid1, Ssh2, Rasgrp3, Lmo2, Oxct1, Ly6a2, Ccr6, Akap12, Pafah1b3, Ms4a4c,
Serinc5, Igkv6-25, Dock11, Ap1s2, Cisd3, Gbe1, Cenpl, Plk4, Rnf144a, Fut8, Itgb3, Jchain, Smc2, Endou, Slc16a1, Nbn, Stac2, Dnah8, Igkv6-13, Idi1, Igkv3-7, Cdk1, Rnf2, Ccdc18, Ppp3ca,
Tbx21, Trim59, Epb41, Il4ra, Vpreb3, Ptbp3, Susd1, Fry, Dck, Samhd1, Ap3s1, Ms4a4b, Tec, Cd83, Enpp1, Cdca7, Stmn1, Tpm4, Rgs13, Gpsm2, Mbd4, Add1, Igkv17-121, Gpm6a, Slamf1,
Plekha2, Sorl1, Igkv4-50, Galnt1, Calu, Man1b1, Igkv3-4, Mbd2, Qki, Msh6, Plekhf2, St8sia6, Litaf, Spc25, Kif4, Spn, Gm12543, Fkbp11, Gna13, Ptprc, Etl4, Cenpf, Bach2, Rhoh, Alcam,
Arpc5, Dmwd, Top2a, Retreg1, Tctn1, Pawr, Foxm1, Usp1, Rap1a, Phf6, Cbx5, Chml, Ehd4, Hmgn1, Ccdc88a, Bcl6, Crisp3, Aspm, Shcbp1, Cd93, Sox5, Ccr7, Pitpnc1, Pold1, Gpd2,
Ncapg, Erp44, Ighv1-82, Cerk, Ncaph, Magt1, B3gnt5, Rasa2, Stard4, Ube2d2a, Ighv1-9, Trp73, Brpf3, Gmfg, Dnajc9, C1galt1, Nasp, Anln, Ccna2, Scimp, Rbl1, Rassf6, Mad2l1, Cdkn2c, Spcs3,
Arcn1, Tcp11l2, Cd200, Itga6, Dipk2a, Ighg2b, Ago2, Kpna3, Cpsf2, Sgpp2, Smc3, Abi2, Slc43a3, Vim, Sgo1, Cdkn3, Neil3, Gpd1l, H3f3a, Lbh, Pxdc1, Ppp4r2, Fcer2a, Pik3cg, Eif1ax

Down-regulated or lower (250):
Ttc28 Alpk2 Abhd5 Prpf40b Rnf144b Smyd2 Cyfip1 Serpina3g Septin1 Plgrkt Col20a1 Crim1 Bid Galm Ypel2 Shfl Gbp7 Slc20a2 Neb Use1 Asb2 Hps1 Cacna1e Scamp1 Srgap3
Chka H2-Q6 Slc12a2 Myof Wdr11 Abcc1 Lynx1 H2-K1 Pld4 Ahr Rps18 Pla2g7 Ldlrad3 Capn3 Parp10 Marcks Snrnp70 Acsf2 Nr1d1 Mgst1 Tmod2 Aasdh Gbp2 Endov Ift140
Rbck1 Psap Adam28 Pkd1 Cnpy3 Inpp4a Lilrb4a Gbp3 Sema7a Nrp2 Rps12 Rap1gap H2-Q7 Vwa5a Cd1d1 Lilrb4b Pik3r4 Uba52 Zfp523 Arsb H2-Q4 Naip6 Rims2 Cd9 Vash2
Dph1 Zfyve28 Adamdec1 Nebl Rnf123 Lrrc25 Trps1 Zmat4 Dnhd1 Sorbs2 Il9r Agrn Ppl Sema4b Elmod3 Tlr3 Uba7 Pacsin2 Carmil1 Nprl3 Tmem26 Bst1 Ly6d Src H2-T10
Tle3 Chn2 Camkmt Zfp532 Epm2a Pde4a AF067061 Mindy1 Ovca2 Abcb1a St3gal2 Blk Plekhg3 Rhbdf1 Mybpc1 Sbf2 Nedd4 Cd37 Robo1 Ahcyl2 Rpl18a Ceacam2 Specc1l Fam167a Ldlrap1
Tnfrsf1b Adgrb3 Slc12a5 Csf2rb2 Ptpn22 Trpm2 Ptpn14 Pvr Mpeg1 Cracdl Selenbp1 Rec8 Ces2c Slc29a3 Cd81 BC026585 Obscn Dnase1l3 Grk3 Gpr137b Acbd4 Slc39a6 Coq8a Zfp783 Ctsz
Hdac11 Ackr2 Abhd17c Ptpdc1 Ptprj Mical3 Npc1 Rasl11a Plcg1 Abl1 Mfhas1 Jade2 Whrn Dglucy Plxnd1 Serpine2 S1pr3 Abr Tlr7 Tmt1a Ggnbp1 Pip4k2a Gaa Mgat4a Gm28539
Zfp516 Rxra Ms4a14 Nhs Dkkl1 Erich2 Asap2 Dse Dok2 Maco1 H2-T22 Emb Csf2 Anxa4 Tbc1d9 Naip5 Amigo2 Ptafr Ppfibp2 Maml2 Cyp39a1 Plcd3 Kif13a Rsu1 Fcrl5
Pdia4 Cul9 Cdc42bpb Pdxk Hs3st3b1 Akr7a5 Ube2r2 Emc1 Lair1 Atxn1 Abca2 Ackr3 Spns3 Coro7 Tars2 Vasn Dph5 Rplp1 2410002F23Rik Stc1 Rcsd1 Bzw2 Wdfy2 Gm12918 Rrp9
Fam149a Edaradd Ppox Dusp16 Plac8 Drd5 Cyp4f13 Lysmd2 Plpp3 Csf2rb Ddx60 Smad3 Sirpa Rxfp1 Klhl14 Naip3 Pde8a Grip2 Ube2e2 Sel1l3 Gpr156 Plekhg5 Zc3h12c Cdon Gng7

Set: Ackr3 Marginal Zone Mzbs GSE126860 1
Study: GSE126860
